Organism: Homo sapiens
Source: Harmonizome dataset Carcinogenome Chemical Perturbation Carcinogenicity Signatures
Set type: small molecule perturbation
Association: gene-small molecule perturbation associations by differential expression of gene following small molecule perturbation
Measurement: gene expression by L1000 assay

Increased expression (86):
STIMATE, CLPX, CSK, CYCS, C2CD2, TIMM22, ST3GAL5, MCOLN1, SATB1, SRC, GRAMD2B, SCRN1, EFNA3, RELB, SLC25A24, CCDC92, EVL, MAMLD1, FAM131B, CCT8, SLC4A3, HSPB7, RSF1, IKBKE, HERC6,
PPP1R1A, TRPM4, MOK, CBR1, UBE2V2, CHRNB1, BHMT2, DFFB, PSMB8, WDR7, CNMD, USP39, TRIM13, TWSG1, SLC2A10, VCAM1, LUC7L2, ADGRE5, CAMK2N1, CMC2, CDK6, CRTAP, GOLGB1, TBC1D1, CCDC90B,
ANO10, COLGALT1, NYNRIN, CTSL, AGL, IFNG, LOC124904942, SIPA1, ABCC5, DHTKD1, EIF4ENIF1, FCHO1, PLEKHA6, CHAC1, ACTR8, ZNF260, WARS2, DPH2, KLHL21, CNN1, RAD54L2, PRCP, VPS26C, SLC37A1, STXBP2,
GALK1, PDE9A, SPAG4, MNMIP1, DONSON, CORO1A, BLMH, SLC2A4RG, MXRA8, GOLGA8A, OLFML3

Decreased expression (115):
ST6GALNAC2 FASTKD5 SLC35F2 CCNB2 PPP2R5E ZNF586 CD320 ZMIZ1 TLR4 DNAJA3 MKNK1 LOC124907782 CDC25B PKIG SPRED2 POLR2I FABP5 TARBP1 VAT1 PMM2 IARS2 TRIB3 TM9SF3 DUSP6 HSD17B11
GFOD1 INTS3 CCDC86 NT5DC2 TCTN1 POLE2 TLCD3A HYOU1 TXNL4B PPOX LSR PECR XPO7 PAF1 PDLIM1 HMGCS1 COPS7A OXA1L RPS6KA1 EDEM1 EAPP SNX11 UBR7 RALGDS SFTPD
TMEM147 RAB4A METRN CAPNS1 RIOX1 SLC34A2 RFC5 CYP4B1 PRPF4 TSPAN6 HMGB3 SERINC5 KIF3A SPRR1B SFTPC IRAK1 KLF5 WASHC4 C2CD5 BAG3 HMG20B USP7 CTTN GLRX5 BCAP31
PSMD8 HTRA1 HPRT1 PRKCZ UTP14A HELLS DYNLT3 SPRY4 PELI1 GRN KLK12 SMIM10L1 ZNF273 MNDA RBM12B REXO2 ANOS1 CLEC16A LOC128966570 FGF4 KIF18B MEGF9 NRIP1 UFM1 COX6B1
ZNF263 E2F8 PPEF1 CD207 KRT6A LYPLA1 YJU2 KRT16 FKBP1C HAPSTR1 PGC MARCHF5 LAS1L KXD1 ATG14

Gene set: CRCGN010_HEPG2_24H:E11
o,o-dimethyl s-[2-(methylamino)-2-oxoethyl] dithiophosphate 1.29 um perturbation at 24 h in HEPG2 (Carcinogenome)
